Set: Gallic acid (hydrate)_A-427
Species: Homo sapiens
Database: Harmonizome dataset Tahoe Therapeutics Tahoe 100M Perturbation Atlas
Description: Gallic acid (hydrate) perturbation in A-427 cell line (Tahoe Therapeutics)
Set type: drug perturbation
Association: gene-drug perturbation associations by differential expression of gene following drug perturbation
Measurement: gene expression by RNA-seq

Increased expression (100):
HSP90AB1, NPM1, STARD4, NAP1L1, RPS2, TMEM41B, ANXA1, ERRFI1, RPS12, MMP12, KIF5B, RPL26, DCBLD2, TPT1, SERPINB2, PTMA, CALM2, VIM, HSP90B1, ASPH, RPS3, RPL23, MYL12B, ITGB1, AKAP12,
HNRNPU, BIRC2, NIPBL, JMJD1C, PTGES3, YBX3, ALDH1A1, SCD, CSNK1A1, HNRNPA2B1, TPM3, KDM3A, CLTC, IFIH1, SET, SPATS2, SLC2A3, SMURF2, NCAPD2, DST, ANKRD12, TPI1, TFPI, PUM2, RPS7,
RPS8, EIF3A, VMP1, CKAP5, RRM2, HLTF, CENPF, LMO7, ENO1, EZR, BIRC6, OSBPL8, NR2F1, MTHFD2, TOP2A, RPL37A, IL6ST, EGLN1, IPO7, DNAJC5, PGK1, RBM39, NCOR1, DSPP, EEF1A1,
HSPA8, TOP2B, DHX36, CLDN1, CHD4, CARD16, RAB10, ARL6IP1, MACF1, EIF4A2, NARS1, SPAG9, DPYD, BNIP3, CCT5, RPS27A, HDGF, BNIP3L, MYL6, CDK17, TNPO1, ANKHD1, THRAP3, DDX5, HSPE1

Decreased expression (100):
- GAPDH (glyceraldehyde-3-phosphate dehydrogenase)
- NLGN1 (neuroligin 1)
- ATP5F1B (ATP synthase F1 subunit beta)
- PABPC1 (poly(A) binding protein cytoplasmic 1)
- TMSB10 (thymosin beta 10)
- CNRIP1 (cannabinoid receptor interacting protein 1)
- ACTG1 (actin gamma 1)
- RPS23 (ribosomal protein S23)
- EGR1 (early growth response 1)
- RPS15 (ribosomal protein S15)
- HLA-A (major histocompatibility complex, class I, A)
- POLR2A (RNA polymerase II subunit A)
- HMGA1 (high mobility group AT-hook 1)
- RPS19 (ribosomal protein S19)
- PHLDA1 (pleckstrin homology like domain family A member 1)
- PDE4D (phosphodiesterase 4D)
- PCBP2 (poly(rC) binding protein 2)
- RPL28 (ribosomal protein L28)
- RPLP1 (ribosomal protein lateral stalk subunit P1)
- POTEF (POTE ankyrin domain family member F)
- HSPB1 (heat shock protein family B (small) member 1)
- RPS6 (ribosomal protein S6)
- FTL (ferritin light chain)
- WWOX (WW domain containing oxidoreductase)
- HMGA2 (high mobility group AT-hook 2)
- VTI1A (vesicle transport through interaction with t-SNAREs 1A)
- CHCHD2 (coiled-coil-helix-coiled-coil-helix domain containing 2)
- FTH1 (ferritin heavy chain 1)
- PFN1 (profilin 1)
- TRMT112 (tRNA methyltransferase activator subunit 11-2)
- EEF2 (eukaryotic translation elongation factor 2)
- NHSL1 (NHS like 1)
- PPDPF (pancreatic progenitor cell differentiation and proliferation factor)
- INTS6 (integrator complex subunit 6)
- ZBTB20 (zinc finger and BTB domain containing 20)
- TENM3 (teneurin transmembrane protein 3)
- RPL35A (ribosomal protein L35a)
- RPS20 (ribosomal protein S20)
- RPL8 (ribosomal protein L8)
- RPS11 (ribosomal protein S11)
- CDK2AP2 (cyclin dependent kinase 2 associated protein 2)
- AREG (amphiregulin)
- CCN2 (cellular communication network factor 2)
- ZNF207 (zinc finger protein 207)
- CRISPLD1 (cysteine rich secretory protein LCCL domain containing 1)
- ATN1 (atrophin 1)
- ANKRD28 (ankyrin repeat domain 28)
- LRRTM4 (leucine rich repeat transmembrane neuronal 4)
- P4HB (prolyl 4-hydroxylase subunit beta)
- FASN (fatty acid synthase)
- MEF2D (myocyte enhancer factor 2D)
- TGM2 (transglutaminase 2)
- RPL32 (ribosomal protein L32)
- ZNF638 (zinc finger protein 638)
- ARF3 (ARF GTPase 3)
- EEF1G (eukaryotic translation elongation factor 1 gamma)
- DDX1 (DEAD-box helicase 1)
- TIMP2 (TIMP metallopeptidase inhibitor 2)
- RPS4X (ribosomal protein S4 X-linked)
- TAX1BP1 (Tax1 binding protein 1)
- RPS5 (ribosomal protein S5)
- IMMP2L (inner mitochondrial membrane peptidase subunit 2)
- FOXM1 (forkhead box M1)
- FUS (FUS DNA/RNA binding protein)
- DEK (DEK proto-oncogene)
- TAPBP (TAP binding protein)
- PACS1 (phosphofurin acidic cluster sorting protein 1)
- SHC1 (SHC adaptor protein 1)
- GSE1 (Gse1 coiled-coil protein)
- L3MBTL4 (L3MBTL histone methyl-lysine binding protein 4)
- HCFC1 (host cell factor C1)
- CNOT1 (CCR4-NOT transcription complex subunit 1)
- GNAS (GNAS complex locus)
- ATP5MC2 (ATP synthase membrane subunit c locus 2)
- HELLS (helicase, lymphoid specific)
- S100A10 (S100 calcium binding protein A10)
- RBMX (RNA binding motif protein X-linked)
- POLR2L (RNA polymerase II, I and III subunit L)
- SH3BGRL3 (SH3 domain binding glutamate rich protein like 3)
- TBCB (tubulin folding cofactor B)
- EP400 (E1A binding protein p400)
- YAP1 (Yes1 associated transcriptional regulator)
- MED26 (mediator complex subunit 26)
- PSMB6 (proteasome 20S subunit beta 6)
- SMC4 (structural maintenance of chromosomes 4)
- RIMS2 (regulating synaptic membrane exocytosis 2)
- S100A9 (S100 calcium binding protein A9)
- SMIM44 (small integral membrane protein 44)
- LENG8 (leukocyte receptor cluster member 8)
- RNPS1 (RNA binding protein with serine rich domain 1)
- MBD6 (methyl-CpG binding domain protein 6)
- CCND1 (cyclin D1)
- BPTF (bromodomain PHD finger transcription factor)
- RPS27 (ribosomal protein S27)
- KDM4C (lysine demethylase 4C)
- TBCA (tubulin folding cofactor A)
- NUDCD2 (NudC domain containing 2)
- NCOA7 (nuclear receptor coactivator 7)
- MAP3K13 (mitogen-activated protein kinase kinase kinase 13)
- FNDC3B (fibronectin type III domain containing 3B)
